A-366
Homo sapiens, Harmonizome dataset LINCS L1000 CMAP Chemical Perturbation Consensus Signatures

Set type: small molecule perturbation
Association: gene-small molecule associations by differential expression of gene following small molecule perturbation
Measurement: gene expression by L1000 assay

Increased expression (3):
COPS7A, CEL, MLF2

Decreased expression (5):
- MAMLD1 (mastermind like domain containing 1)
- CASP2 (caspase 2)
- PUF60 (poly(U) binding splicing factor 60)
- TBCA (tubulin folding cofactor A)
- RHOF (ras homolog family member F, filopodia associated)
